Triphenyl-Tin
Homo sapiens, Enrichr library LINCS L1000 Chem Pert Consensus Sigs

Set type: genes differentially expressed after treatment with a drug or compound
Resource: https://maayanlab.cloud/sigcom-lincs/#/Download

Up-regulated or higher (247):
ACAA2, ACTC1, ADIRF, AHCYL1, AKAP17A, ALDH3A1, ANO1, AOC1, AQP1, AREG, ARHGEF28, ATP10D, ATP8B1, AZU1, BBOX1, BCL11A, BCL2A1, BDH2, BHLHE40, BHLHE41, BPI, BTG1, CALML3, CAMK2N1, CAMP,
CAPG, CAPN3, CASP1, CASP4, CCNB1IP1, CCNL2, CD74, CD82, CDC42EP3, CDK14, CDK5RAP3, CEACAM1, CEACAM6, CFD, CHI3L1, CITED2, CLC, CLDN10, CLIC4, COL15A1, COL5A2, COXFA4L2, CPA3, CPSF7, CRABP2,
CRCT1, CREB3L2, CRISP3, CRNN, CRYBG1, CST1, CST2, CST4, CST7, CTSG, CXCL8, DDIT3, DDIT4, DEFA4, DEFB1, DEFB4A, DIXDC1, DMPK, DPP4, DUSP1, DUSP5, EIF4G1, ELANE, ELAVL1, ENPP2,
EPS8L1, EREG, ESRP1, FBLN1, FBXL5, FCN1, FGFBP1, FGFR3, FGR, FHOD3, FLNA, FOS, FOSB, FOSL1, FOXC1, FRY, FST, FXYD3, G0S2, GATM, GBP2, GFPT1, GJA1, GPNMB, GPX2,
GREM1, HBB, HERPUD1, HMOX1, HOMER3, HP, HSPA5, HSPA6, HSPB8, ID4, IER2, IFI16, IL1B, IL1R1, IL1RN, IRF9, ITPR1, IVL, IVNS1ABP, KCNJ15, KCNK5, KCNMB1, KLF5, KLF6, KLK10,
KLK11, KLK12, KLK8, KRT14, KRT17, KRT5, KRT6B, LCN2, LGALS3, LMO4, LTF, LY6D, LYPD3, LYST, MAFB, MAP7, MCL1, MEIS1, MEIS2, MGAM, MMP12, MPHOSPH8, MPO, MS4A3, MZF1,
NDRG1, NFATC3, NHERF1, NIT1, NOTCH3, NPAS2, NR1H2, NRP1, NXF1, OLFM4, P2RX5, PAN2, PAX6, PDLIM4, PDZK1IP1, PERP, PFKFB3, PGGHG, PHLDA1, PHLDA2, PILRB, PLAU, PLPP3, PPFIBP2, PPP1R15A,
PPP1R3C, PRG2, PRODH, PRTN3, PTGS2, RESF1, RETN, RGCC, RHCG, RIN2, RIPK2, RNASE2, RNASE3, RNF167, RPL10, RRS1, S100A12, S100A2, S100A9, S100P, SDC4, SEMA4A, SERPINB1, SERPINB2, SERPINB3,
SERPINB5, SERPINE2, SFN, SFRP4, SH3YL1, SKAP2, SLC14A1, SLC27A3, SLC7A7, SLPI, SPRR1A, SPRR2B, SPRR3, SPRY2, STAR, STC1, STX1A, SULF1, SVIL, TAC3, TACSTD2, TBX3, TCN1, TGM1, THBS4,
TMPRSS3, TNC, TNFAIP2, TPBG, TPM2, TRIM29, TSPAN1, UPB1, UPP1, VTCN1, WLS, WNT5A, WNT5B, ZDHHC11, ZHX2, ZNF264, ZNF430, ZNF586, ZNF611, ZNF665, ZNF91, ZSCAN18

Down-regulated or lower (245):
A2M, ABAT, ABHD2, ACOT9, ADAM9, ADGRF5, AFP, AGPAT5, AHCY, AHSG, AKAP7, AKR1D1, ALCAM, APLP2, APOH, ARG2, ARHGAP15, ARL6IP1, ARPC2, ASS1, ASTN1, ATP1B3, ATP5F1C, ATP5F1E, ATP6V0B,
ATP6V0E2, AXL, BCHE, BMP7, C3, CAP1, CAPZA1, CCDC181, CCDC47, CCDC88A, CCNA2, CCND2, CCNG1, CD320, CDH6, CENPF, CHPT1, CKS2, CLGN, CMTM6, CNOT7, CNPY3, COL11A1, CRP, CSPG5,
CTNNA2, CTSZ, CX3CR1, CYB5R3, CYP2C8, DCK, DEPDC1, DHCR24, DHRS2, DLC1, DLD, DLK1, DNAJA3, ELOVL5, EMP2, EN1, ETV5, FABP1, FABP7, FADS1, FAM169A, FBXO11, FCGBP, FDFT1, FGB,
FGG, FGL1, FKBP1B, FUCA1, FXYD5, FYB1, GAP43, GDF15, GIMAP6, GLB1, GLRB, GLS, GNAS, GNG10, GNG11, GNPTAB, GPC3, GPR17, GSPT2, GTF2A2, GTF3A, HAMP, HBS1L, HEATR1, HMG20B,
HMMR, HSD17B2, IARS2, ICMT, IGFBP1, ITGA4, ITIH3, JPT1, KIF2A, KIF3A, KRR1, LAMB1, LBR, LDLRAD4, LECT2, LGR5, LGSN, LIMS1, LMO2, LPGAT1, LUM, LYPLA1, MAGEA3, MAGEA6, MAGED1,
MAP9, MBNL1, MCUB, ME1, MEOX2, MFAP5, MGAT2, MLF1, MS4A4A, MSLN, MSR1, MT1M, MYH10, MYO5A, NAA15, NAT2, NDUFB2, NEK2, NEK4, NID2, NLGN1, NME1, NME4, NMU, NPTX2,
NPY1R, NUP58, OPN3, OSBPL8, PAQR3, PGRMC1, PIK3R1, PLA2G15, PLAAT1, PLEKHB2, PLPPR1, PRAME, PRDX1, PRDX4, PSMA4, PSMA6, PSMD14, PSMD2, PSME3, PTP4A2, RAC1, RAP2A, RBM3, RCN2, REEP1,
RETREG1, RETREG3, RNFT2, RNPS1, RPS27L, RPS6KA1, RSRC1, RUBCNL, RYR1, SACM1L, SAMD4A, SCD, SCG2, SCG5, SERPINA7, SERPINF1, SFPQ, SIKE1, SLC25A15, SLC26A2, SLC26A3, SLITRK3, SNRNP25, SNRPE, SNX10,
SNX4, SNX6, SOX11, SPAG6, SPINK2, SQLE, SRPX, SSX1, STMN1, STUB1, SUB1, SV2C, SYBU, SYCP2, SYNGR2, TBCB, TDO2, TENM1, TFPI2, TGFBI, TLR7, TMCO1, TMEM255A, TMEM97, TMSB15A,
TRAPPC4, TSNAX, TSPAN13, TSPYL5, TUBA1A, TUBB, TUBG1, TXLNA, TXNDC9, TYMS, UBE2S, UCHL1, USP7, UXS1, VDAC3, WIF1, XPO1, YBX1, ZBTB10, ZNF22
